Prdm11 (DataSet_11_198)
Mus musculus, KnockTF

Method: differential expression after knockdown or knockout of a transcription factor or cofactor; direction is not given

Most changed genes, in the source's order (500):
Ctcfl, Nr0b1, Ube2v2, Myh4, Mrps14, Slc45a4, Cmklr1, Or2b6, Pxt1, Fabp3, Kcns3, Hoxb6, Pawr, Npy2r, Mbd2, Art5, Or8d4, Pabpc2, Or5ac24, Or6c201, Tnni3, Itgb1bp2, Ube2d1, Or9m1, Nog,
Pdhx, Pygm, Ndufb4, Cyp4x1, Fgf5, Alpk3, Hspb7, Or5as1, Saa3, Tcl1b5, Hif1an, Entpd1, Itgb2, Sox3, Ppp1r1a, Slc6a4, Taar2, Syt2, Il1rl2, Slc36a3, Rhox10, Luzp2, Ptdss1, 4930519G04Rik, Or8b46,
Or13c25, Scn4b, Impa2, Nppb, 2610524H06Rik, Zmynd12, Dbp, Nrg1, Kcnmb1, Pabpc5, Fbn1, Corin, Tmem92, Slco1a4, Or5b113, Cxcl1, P2ry12, Gamt, Nefl, Cox8b, Grm7, Rnf182, V1ra8, Kctd8, Myoz2,
Myoz1, Ugdh, Slc1a7, Pln, Il9r, Smpx, Ndrg2, Or5b112, Gabrg1, Gstm3, Aga, Abtb1, Sema3d, Lep, Cpt1b, Tnfrsf10b, Oog4, Pramel52-ps, Trim72, Fut2, Mbd3l2, Slc39a1, Evx1, Cldn14, Notch2,
Slc26a3, Popdc1, Oxt, Ier5l, Ropn1l, Cd34, Myo1h, Panx1, Tomm20, Cdca8, Zfp473, Tm6sf2, Fgf6, Cox7b, Ttc14, Defb19, Olfr900, Oc90, Sdk1, Trpc3, Klk6, Pcdhb6, Mmp27, Fbp2, Taf15,
Ppard, Coxfa4l3, Islr, Tspan32, Mmp8, Cdc42ep1, Pstpip1, Ctsd, Slc27a3, Tcl1b1, Fhl2, Cpsf2, Gdf3, Ipp, Or5k17, Obscn, Kap, Or14c45, Ankrd2, Akap8, Wdr13, Dlk1, Slc35f4, Mylpf, Or8b12i,
Or52s1, Tsc1, Or6c1b, Or7g22, Ephx2, Hoxc9, Pcna, Gpr26, Hbb-b2, 4930449I24Rik, Zfp94, Crb1, Alox12b, Myh1, Unc119, Or5h19, Pou2f2, Bcl11b, Gpd1, Stk38l, Podn, Gcg, Or10d4, Or8k38, Or52e8,
Or5l14, Kcnh6, Rplp2, Cox7a1, Or9k2b, Ccdc3, Rad21, Astl, Nap1l3, Zfp352, Or5w17, Pycard, Ifnar1, Pitpnm1, Acox2, Cd160, Or7a36, Reg1, Cmklr2, Ins2, Pcdhgb8, Hamp, Cabp5, Tlr3, Crisp1,
Fasn, Fxyd1, Pop7, Asb11, Mrpl55, Or5p55, Cstf2t, Ttc7, Cacng1, 4930590J08Rik, Ntn1, Nfyb, Or51g1, Pgm2, 6430571L13Rik, Sync, Mybpc3, Pak1ip1, Pnoc, Mlxipl, Pgls, Pvalb, Avpr1a, Slco6b1, 1700018B24Rik,
Mt2, Adcy2, Chrna9, Arg1, C4a, Pip, Cacna2d1, A930024E05Rik, Zfp239, Klra4, Cpeb1, Plagl1, Usp29, Csnk2a1, Ambn, Ndufa5, Gfpt1, Pcdhb12, Or11g25, Or2r11, Rnase1, Adm2, Ckm, Rb1cc1, Txnrd3,
Crygf, Hs3st3a1, Omt2b, Clec3b, Or5d39, Tuba8, Uqcrb, Pyy, Zik1, Mt4, Or4e2, Or13p10, Npb, Ahsg, Or8b37, Acp2, Map3k13, Kcnv2, Gca, Hlf, Fkbp6, Foxa3, Mrpl16, Itga4, Shbg,
Pih1d1, Olfr43, Gnai3, Zfp711, Tapbp, Tnfsf9, Hspa1l, Kin, Lmo1, Ak5, Bak1, Chaf1a, Slc5a8, D16Ertd472e, Cox6a2, Satb1, Treml2, Ccl24, Serpina3c, Slco1a5, Scarb1, Gzmg, Cybb, Calml3, Irak1bp1,
Or10g6, Or7e177, Polr2k, Scap, Cab39, Rtn2, Slc35b1, Or6b3, Otx1, Slc12a4, Stk39, Prtn3, Glul, Nudt1, Usp12, Or5d43, 6430411K18Rik, Lst1, Eif4ebp1, Crisp2, Mylip, Bhlhb9, Atp6v0e2, Prr3, Kcnj2,
Ddit3, Ltc4s, Pacs1, Onecut2, Ankrd23, Gng11, Gabre, Hoxb4, Catsper3, Tas2r117, Lactb2, Spats1, Crhbp, Sgcg, Hcn3, Srr, Pecr, Spry2, Bckdhb, Fhl3, Atp2a1, Sik2, 1700037C18Rik, Dhh, Prkar2a,
Tpt1, Ak1, Zdhhc9, Or4c121, Ctsj, Nags, Zfp52, Slfn2, Sds, Acyp2, Plk1, Dazl, Pkp3, Zfp462, Angptl7, Cidea, Rtn4ip1, Tmprss5, Nr1d2, Myh2, Or11n2, Hyal4, Pdk2, Nup160, Or4q3,
Ephb4, Gucy2e, Mxi1, Or52r1, Arid3a, Or6aa1, Col1a2, Slc37a4, Smoc1, Or9g20, Pcdhb1, Rims2, Pla2g7, Unc13c, Spats2, Mc1r, Carm1, St3gal4, Slc2a4, Mcm7, Wdfy3, Lcp1, Bckdha, Mybpc2, Or10ag60,
Neurod1, Ampd1, Zfp467, Or4f6, Khsrp, Got1, Sprr2b, Nol11, Mtg1, Slc2a5, Speer4d, Nrtn, Eno3, Adamts1, C1galt1, Coro6, Ran, Zfp622, Nppa, Ssbp1, Fabp6, Cpne4, Fxyd3, Slc27a1, Asb10,
Olfm2, Nans, Hsf2, Spry4, Or6s1, Fap, Pcdhga6, Col19a1, Xpo7, Tram1l1, Or2l5, Serf2, Irak3, Tnni1, Aanat, Or52d3, Or8g23, Tmod4, Cd79a, Nenf, Myl2, Or11a4, Ttc19, Asb15, Cd200r3,
Or2y14, Kcnj1, Asb7, Vgf, Mlana, Acp3, Art1, Cplx2, Rab19, Aqp9, Map2k5, Rraga, Pcdhb10, Tbc1d10a, Or5an1, Dok4, Or5b121, 4930447C04Rik, Hectd2, Fscn1, Gm1943, Mlf1, Slc39a10, Acat2, Adamts15,
Fbxo46, Esrra, Zfp42, Ncoa4, Nlgn1, Fzd10, Gjb4, Calr3, Klhl15, Grk1, Col6a2, Agrp, Rab3a, St13, Jam3, Atp5f1e, Or5ap2, Casq2, Mzf1, Trim59, Sfrp1, Rasal1, Nhsl3, Rab39a, Baat
